Organism: Homo sapiens
Source: Enrichr library LINCS L1000 Chem Pert Consensus Sigs
Set type: genes differentially expressed after treatment with a drug or compound
Resource: https://maayanlab.cloud/sigcom-lincs/#/Download

Up-regulated or higher (248):
A2M, ABCB6, ACAT2, ADCY2, AEBP1, AGBL5, AKAP12, ANOS1, ANXA3, APOC1, APOLD1, ARMCX1, ARPP19, ARPP21, ASAP2, ASXL2, ATP2A3, ATP8A1, ATP8B1, BAHCC1, BANK1, BEX1, BMP6, BSPRY, BTG2,
C1QB, CADM1, CCL8, CCN2, CCP110, CD38, CDH1, CEACAM5, CEACAM6, CEP170, CHI3L2, CHST15, COCH, COL11A1, COL9A2, COMP, CORO1A, CPE, CPVL, CSGALNACT1, CSRP2, CUX2, CXADR, CXCL11, CXCL9,
CYFIP2, CYTL1, DACH1, DACT1, DDAH1, DEGS1, DNTT, DPYSL3, DYSF, ECHS1, EDN1, EIF1AY, EIF5A, ENPP1, EPHA3, EPHB6, EPHX1, ERG, ESRP1, ETS2, FABP7, FBXW12, FCGR3B, FCN1, FGF13,
FGL2, FHL1, FKBP11, FKBP1B, FOXF1, FSD1, FYB1, FZD10, G3BP1, GALNT2, GGCT, GMFG, GNAL, GNPTAB, GPRC5A, GPX2, GREM1, HAUS2, HDAC9, HELLS, HLA-DPB1, HLA-DQA1, HNRNPA2B1, HOXB13, HS3ST3A1,
HSD17B6, ICAM2, ID3, IDO1, IFRD2, IGLL1, INHBA, ISL1, ISOC1, KCNAB1, KHDRBS3, KIAA0930, KIF5C, KLK2, KLK3, KRT7, L1TD1, LARP1, LCK, LEF1, LGALS3BP, LIPG, LMO3, LRP4, LXN,
MCOLN1, MFSD1, MGP, MMP12, MMP3, MPDZ, MSL1, MTA1, MTF2, MYB, MYBPC2, MYH10, MZB1, NANOG, NAV2, NBL1, NCK1, NEBL, NEFH, NFE2L3, NFIB, NID2, NLGN4X, NMRK1, NOSIP,
NPY, OLFM4, OPN3, PBX3, PCDH8, PCDH9, PCP4, PDE4B, PDE8B, PDGFA, PDLIM5, PDZRN3, PIGF, PITPNC1, PKIA, PLA2G2A, PLK2, PLN, PLOD2, PLPP2, PMCH, POU2AF1, PPP2R5E, PPP3CA, PRDX2,
PRKAR2B, PROM1, PSMC5, PTBP2, PTDSS1, PTEN, PTP4A2, PTPRN2, PYCARD, RAPGEF2, RB1, RDH14, REEP1, RETREG2, RFNG, RFX5, RGS5, RHOB, ROBO1, RPS4Y1, RRM2, RSAD2, RUNX1, S100P, SAMD4A,
SAP30, SARAF, SDC2, SERINC5, SFRP1, SHB, SLC26A4, SOBP, SORBS2, SORD, SOX9, SPAST, SPOCK1, SPOCK2, STC1, STK10, STOM, STUB1, STXBP2, SULF1, TAC1, TBC1D4, TBX3, TCEAL2, TCF7,
TFR2, TG, THBS1, THBS4, TKT, TMCC1, TMEM47, TOB1, TOMM20, TRAPPC12, UCHL3, UQCRH, UROD, VAMP1, VANGL1, VPREB1, WDR7, WFDC1, ZBTB18, ZFAND5, ZNF160, ZNF423, ZNF721

Down-regulated or lower (246):
ABCA6 ABCA8 ACSM3 ACTB ADAM28 ADH1B ADH1C AHNAK AKR1B10 ALDH1A1 AMIGO2 ANPEP ANXA1 ANXA4 APOA1 APOB APOBEC3G AQP1 AQP3 ARL2BP ARMCX3 ASNS ATF3 ATP6V1D BAD
BBOF1 BBOX1 BCL3 C2CD5 CA12 CA2 CALML3 CASP2 CASP8 CBX6 CCL17 CCNB1IP1 CD40 CDC20 CDC42 CDK16 CEBPA CES1 CETN2 CFD CHRDL1 CKB CLEC3B CLIC2 CNN3
COL3A1 COL5A2 CPM CRYAB CRYBG1 CRYL1 CST3 CSTA CYCS CYP27B1 DAB2 DDIT4 DEFB1 DRC9 DYNLT1 EGFL6 EIF2S3 EIF5 ELF4 EMX2 ENPEP ENPP2 ERGIC2 F13A1 FEZ1
FGB FGFBP1 FGFR3 FOLR1 FSCN1 FTH1 GALNT6 GATM GLUD1 GLUD2 GNAS GRB14 GSTA1 GSTP1 HABP2 HDDC2 HDGFL3 HERPUD1 HLA-DOB HNRNPL HOPX HOXB2 HOXB7 HPGD HSD11B2
IDS IFITM1 IFITM3 IGFBP2 IGFBP6 IL18 ITCH JUP KDM5A KIF20A KLHL24 KLK11 KRT14 KRT15 KRT16 KRT17 KRT5 KRT6A LAMB1 LAMC1 LDHB LGALS1 LGALS2 LGALS3 LGALS8
LIMA1 LIMS1 LMO4 LPAR1 LPL LRRC17 LTA LY6E MAGEA3 MAGEA6 MAL MAN2A1 MAP3K7CL MCUR1 MDK MECOM MEIS1 MKNK1 MMP9 MPC1 MREG MT1E MT1F MTMR1 MTMR11
MYO6 NAV3 NBPF10 NFAT5 NLRP2 NMU NPC2 NPR1 NRP1 NXT2 OBSL1 OLFML2A OLFML3 P2RY14 PBLD PCK1 PDGFC PDZK1 PFKM PIM1 PLBD1 PLCB1 PLIN1 PLTP PON3
PRAME PRKCA PRKD3 PRSS21 PSAT1 PVALB QPCT RAB13 RAI14 RASGRP1 RASSF2 RELB RFTN1 RGS13 RHOBTB3 RNASE1 RRAS2 RTL8A RTL8C S100A10 S100A2 SCGB1D2 SCGB2A1 SERPINB2 SERPINH1
SINHCAF SLC16A5 SLC16A7 SLC3A1 SLC6A8 SP140L SPINK1 SPON1 SPRED2 SPRR1A SPRR1B SRGN SST STAP1 STAT4 STAT6 STC2 SUCLG1 SULT1C2 SUPV3L1 TBC1D9 TBX2 TFPI TIPARP TM4SF20
TMEM231 TNIP1 TNNT1 TPD52L1 TPM4 TPPP3 TRPM4 TSG101 TUBB6 UFL1 UGCG UGT2B28 USP3 VAMP7 VBP1 VPS72 WDR41 WLS WT1 ZNF22 ZNF410

Gene set: BAY-36-7620
